Mir-22 17 Pathogenicity Pten-Regulated GSE134895 1
Mus musculus, Enrichr library RNAseq Automatic GEO Signatures Mouse

Study: GSE134895
Set type: genes differentially expressed between conditions of a GEO RNA-seq study

Up-regulated or higher (250):
Tpt1, Lsp1, Sgo2a, Cox7a2l, Arl6ip1, Btg1, Ctla2a, Atg12, Rpsa, Cyth3, Psrc1, Cnn2, Tnfrsf26, Eif4a2, Insl3, Tceal9, Unc119b, Klf10, Pcmtd2, Wasf3, Rps16, Fth1, Pea15a, Ddit4, Cdc25b,
Epcam, Lfng, Rpl34, Tprg1l, Atg9a, Acbd5, Ugcg, Zfp773, Ifngr1, Mat2b, Crip1, Crebrf, Tent5c, Sgpl1, Tesc, Ip6k1, Irf1, Rpl27a, Ckap2, Wdr44, Trib2, Retreg1, Rnasek, Jup, Rundc3a,
Cbx4, Fchsd1, Unc119, H2az2, Selenop, Ube2t, Slc48a1, Gcdh, Lbr, Gm9843, Gyg1, Nemp2, Wdr37, Akap8l, Rnf167, Rps19, Ddx50, Dhx40, Usp3, Tmem50b, Ypel2, Arhgap33, Fbxl12, H2aj, Scarb2,
Prr11, Sec22c, Spty2d1, Ndufa13, Snrnp48, Rplp1, Hnrnph3, Rpl21, Rpl32, Abcg1, U2af1l4, Ftl1, Armc7, Ormdl3, Phkg2, Acbd3, Nsg2, Rnf166, Lime1, Itm2b, Ctps2, Rchy1, Golga2, Sv2c, Rnf2,
Ip6k2, Rell1, Esco2, Cdkn2d, Amt, Igflr1, Dzip1, Pfdn5, Arl2bp, Vps37b, Rdm1, Rasa3, Rpl36, Thap3, Tbc1d15, Irf2, Hmgcs1, Map3k2, Rasgrp2, Ctsd, Adamts10, Pold4, Card19, Clcf1, Csrp1,
Racgap1, Trp53i11, Selenoh, Rgs10, Pde4d, Tmem59, Tsc22d3, Ssbp3, Fas, Mtmr14, Ggnbp2, Cenpa, Abhd8, Bin2, Smc3, Sord, Cd3d, Cirsr, Arhgef39, Vgll4, Arhgef18, Pmm1, Rabac1, Gpsm3, Sh3glb1,
Ctsw, Mxd4, Adss1, Mkrn1, Prc1, Trpc4ap, Cdkn1b, Rpl13, Cdc20, Rpl24, Tdrp, Lgals4, Tmem43, Dgkz, Dpm1, Pglyrp1, Clk3, H2-DMa, CAAA01147332.1, Rps15, Slain1, Tspan14, Ctdsp2, Pten, Tlcd2,
Supt4a, Stk17b, Ube2h, Ing4, Clk1, Sbds, Chp1, Ccng2, Stk24, Eif4e3, Smpd2, Bbc3, Ube2b, Klc4, Naxe, Ms4a4b, Padi2, Phf1, Ifrd1, Impa2, Klhl6, Cdc42se2, Trp53inp1, Smc4, Adgrg1,
Thbs1, Fnip1, Arhgap45, Rpl11, Mtmr6, Tmem71, Rnf138, Vipr1, H2-T11-ps, CYHR1, Hjurp, Rpl17, Syf2, Evi2b, Rps14, Tmem167b, Xlr3b, Kdm7a, Psap, Dnajc4, Kifc5b, Txnip, Pbx4, Atg16l2, Gpank1,
Rps27, Kansl3, Nop53, Sun2, Cotl1, Igbp1, Retreg2, Xndc1, Retreg3, Plaat3, Ccni, Smg6, Pik3ip1, Zfp512, Rps15a, Limd2, Sp3, Bloc1s2, Tbc1d23, Zbtb2, Gltp, Kifc1, Hsdl1, Trim41, Ass1

Down-regulated or lower (250):
Dock5, Sigmar1, Dst, Mgll, Furin, Nomo1, Prep, Zfp65, Faap24, Usf3, Ipo13, Iars1, Asns, Ppp1r10, Rreb1, Atad3a, Timd2, Hnrnpab, Ecd, Il15ra, Il10, Crabp2, Utp20, Dgkk, Tfrc,
Ptprj, Tnfsf10, Ap5b1, Gfod1, Nolc1, Irf4, Plek, Tanc2, Tnfrsf8, Batf, Baz1a, Slc19a1, Shmt2, Naf1, Otogl, Bag2, Gpt2, Ptgr3, Ell2, Ccr5, Crybg3, Ly75, Erc1, Clcn3, Aars1,
Asxl2, Polr1b, Heg1, Heatr3, Alg8, Mybbp1a, Gemin4, Erg28, Nkain1, Lrpprc, Per2, Ccl4, Dipk2a, Hivep3, Frmd6, Armcx4, Clcn5, Egr2, Zmynd19, Nckap1, Nek6, Tbc1d24, Med1, Hyou1, Cdk6,
Azin2, Brca2, Prps1l3, Insrr, Plagl2, Rrp1b, Urb1, Alg11, Filip1l, Nkx3-1, Rnd3, Sacs, Trim30a, Psme3, Aldh18a1, Serpine1, Foxred2, Adpgk, Rrs1, Eif2ak2, Myc, Ide, Nabp1, Gvin1, Ccl3,
Aldh1l2, Nfatc2, Nrp1, Trib3, Adar, Acaca, Gart, Isg15, Mapkapk2, Gars1, Slc7a5, Nol6, Ppan, Nars1, Rnf152, Slc1a4, Spp1, Shq1, Bcl2l1, Eif5a, Nop56, Mdn1, Tars1, Phgdh, Xpot,
Gprin3, Gvin3, Naa25, Oas3, Il2ra, Calcrl, Ptpn4, Sppl2b, mt-Nd4l, Hk2, Iigp1, Helz2, Notch2, Vps13b, Ppid, Il13, Polr1a, Mtmr7, Slfn10, Ern1, Lrp8, Egln3, Ankrd17, Eif4g1, Zdhhc6,
Chac1, Alpk2, Chst2, Maml2, Tec, Nop2, Pdcd11, Srm, Ptpn5, Sdf2l1, Tasor2, St6galnac4, Slamf1, Ifih1, Pofut1, Lta, Gsn, Plcd1, Lars1, Sanbr, Jcad, mt-Cytb, Prkca, Ipo4, Heatr1,
Slc16a1, Pdzd8, Slc15a3, Ighg1, Slc7a1, Slc7a3, Knop1, Cth, Gvin4, Atp11a, Hsd17b7, Ralgapa1, Zfhx2, Atm, Ksr1, Parp14, Ubiad1, Arhgap21, E2f3, Ptgdr, Il5, Acly, Kcnc3, Ifit1, Mfhas1, Tnfrsf13b,
Irs2, Abcf2, Sema7a, Lrrk2, Casp6, Kctd11, Jak2, Ccnd2, Utp4, Zfp770, Lgals3bp, Bach2, Ccr4, Nfat5, mt-Nd4, Bcat1, Pik3ap1, Usp31, Mims1, Lilrb4b, Exoc8, Ftsj3, Olr1, Arfgef3, Rnf213,
Uvssa, Zfp933, Rnf19b, Lilrb4a, Psat1, Timp1, Ifrd2, Rpl7l1, St8sia6, Cad, Penk, Rrp12, Cyb5r1, Ripk2, Gm14391, Lif, Traf6, Ppp1r3e, Inhba, Mtr, Bop1, Rcl1, Dkc1, Atp2a2
